LJP006 HA1E 24H-saracatinib-10
Homo sapiens, Enrichr library LINCS L1000 Chem Pert

Set type: genes differentially expressed after treatment with a drug or compound
Resource: https://clue.io/

Up-regulated or higher (82):
- EBP (EBP cholestenol delta-isomerase)
- FLOT2 (flotillin 2)
- MAN1C1 (mannosidase alpha class 1C member 1)
- PAX8 (paired box 8)
- CEBPD (CCAAT enhancer binding protein delta)
- PLAAT3 (phospholipase A and acyltransferase 3)
- ITM2B (integral membrane protein 2B)
- KCNJ16 (potassium inwardly rectifying channel subfamily J member 16)
- IFITM1 (interferon induced transmembrane protein 1)
- PYCARD (PYD and CARD domain containing)
- IFITM2 (interferon induced transmembrane protein 2)
- MIA (MIA SH3 domain containing)
- CCNG2 (cyclin G2)
- HMGCR (3-hydroxy-3-methylglutaryl-CoA reductase)
- TMEM97 (transmembrane protein 97)
- PPARG (peroxisome proliferator activated receptor gamma)
- G0S2 (G0/G1 switch 2)
- SOD2 (superoxide dismutase 2)
- SCNN1A (sodium channel epithelial 1 subunit alpha)
- ACACB (acetyl-CoA carboxylase beta)
- FDFT1 (farnesyl-diphosphate farnesyltransferase 1)
- CYP3A5 (cytochrome P450 family 3 subfamily A member 5)
- ADIRF (adipogenesis regulatory factor)
- FDPS (farnesyl diphosphate synthase)
- VWA5A (von Willebrand factor A domain containing 5A)
- ASS1 (argininosuccinate synthase 1)
- FGFR2 (fibroblast growth factor receptor 2)
- CIAO3 (cytosolic iron-sulfur assembly component 3)
- SFN (stratifin)
- IFIT1 (interferon induced protein with tetratricopeptide repeats 1)
- TXNIP (thioredoxin interacting protein)
- PIK3IP1 (phosphoinositide-3-kinase interacting protein 1)
- KDM5D (lysine demethylase 5D)
- ETV1 (ETS variant transcription factor 1)
- CD52 (CD52 molecule)
- ACAT2 (acetyl-CoA acetyltransferase 2)
- KRT6B (keratin 6B)
- PLLP (plasmolipin)
- CXCL8 (C-X-C motif chemokine ligand 8)
- IL1B (interleukin 1 beta)
- ARHGEF6 (Rac/Cdc42 guanine nucleotide exchange factor 6)
- SPON1 (spondin 1)
- CXCL1 (C-X-C motif chemokine ligand 1)
- FABP4 (fatty acid binding protein 4)
- CHI3L1 (chitinase 3 like 1)
- IFI6 (interferon alpha inducible protein 6)
- C1RL (complement C1r subcomponent like)
- CTSK (cathepsin K)
- FBN2 (fibrillin 2)
- IFI16 (interferon gamma inducible protein 16)
- A2M (alpha-2-macroglobulin)
- HMGCS1 (3-hydroxy-3-methylglutaryl-CoA synthase 1)
- SQOR (sulfide quinone oxidoreductase)
- KLK10 (kallikrein related peptidase 10)
- UBE2L6 (ubiquitin conjugating enzyme E2 L6)
- NID2 (nidogen 2)
- IDI1 (isopentenyl-diphosphate delta isomerase 1)
- IRS2 (insulin receptor substrate 2)
- CAMK2N1 (calcium/calmodulin dependent protein kinase II inhibitor 1)
- STAT1 (signal transducer and activator of transcription 1)
- SPINT2 (serine peptidase inhibitor, Kunitz type 2)
- RGS2 (regulator of G protein signaling 2)
- ELOVL6 (ELOVL fatty acid elongase 6)
- ORAI3 (ORAI calcium release-activated calcium modulator 3)
- FLRT3 (fibronectin leucine rich transmembrane protein 3)
- IFIT2 (interferon induced protein with tetratricopeptide repeats 2)
- LAMA3 (laminin subunit alpha 3)
- CLC (Charcot-Leyden crystal galectin)
- GLRX (glutaredoxin)
- RNF128 (ring finger protein 128)
- TRAPPC6A (trafficking protein particle complex subunit 6A)
- LCP2 (lymphocyte cytosolic protein 2)
- SLPI (secretory leukocyte peptidase inhibitor)
- DHCR24 (24-dehydrocholesterol reductase)
- SPP1 (secreted phosphoprotein 1)
- MAOA (monoamine oxidase A)
- TMX4 (thioredoxin related transmembrane protein 4)
- KRT14 (keratin 14)
- PSMB8 (proteasome 20S subunit beta 8)
- OSBPL1A (oxysterol binding protein like 1A)
- NPY1R (neuropeptide Y receptor Y1)
- CXCR4 (C-X-C motif chemokine receptor 4)

Down-regulated or lower (82):
- LOX (lysyl oxidase)
- MALL (mal, T cell differentiation protein like)
- CDH2 (cadherin 2)
- APOA2 (apolipoprotein A2)
- PDGFRA (platelet derived growth factor receptor alpha)
- AUTS2 (activator of transcription and developmental regulator AUTS2)
- TMEM45A (transmembrane protein 45A)
- BCAT1 (branched chain amino acid transaminase 1)
- EDN1 (endothelin 1)
- TPM1 (tropomyosin 1)
- SERPINE1 (serpin family E member 1)
- RGS4 (regulator of G protein signaling 4)
- IER3 (immediate early response 3)
- AK4 (adenylate kinase 4)
- EGF (epidermal growth factor)
- DST (dystonin)
- ELN (elastin)
- CYTH1 (cytohesin 1)
- SLC5A6 (solute carrier family 5 member 6)
- MARCKS (myristoylated alanine rich protein kinase C substrate)
- ETS1 (ETS proto-oncogene 1, transcription factor)
- PFKP (phosphofructokinase, platelet)
- MOK (MOK protein kinase)
- RBP1 (retinol binding protein 1)
- ELL2 (elongation factor for RNA polymerase II 2)
- COL1A1 (collagen type I alpha 1 chain)
- ITGAV (integrin subunit alpha V)
- TSC22D2 (TSC22 domain family member 2)
- HAS2 (hyaluronan synthase 2)
- DACT1 (dishevelled binding antagonist of beta catenin 1)
- TGFBI (transforming growth factor beta induced)
- PDLIM5 (PDZ and LIM domain 5)
- ADGRG1 (adhesion G protein-coupled receptor G1)
- CREB3L1 (cAMP responsive element binding protein 3 like 1)
- DPYSL3 (dihydropyrimidinase like 3)
- ENG (endoglin)
- FKBP14 (FKBP prolyl isomerase 14)
- GADD45B (growth arrest and DNA damage inducible beta)
- FGG (fibrinogen gamma chain)
- FKBP11 (FKBP prolyl isomerase 11)
- DUSP10 (dual specificity phosphatase 10)
- XIST (X inactive specific transcript)
- COL5A1 (collagen type V alpha 1 chain)
- EPHB2 (EPH receptor B2)
- RHOBTB3 (Rho related BTB domain containing 3)
- BNIP3 (BCL2 interacting protein 3)
- PDLIM3 (PDZ and LIM domain 3)
- UCK2 (uridine-cytidine kinase 2)
- ADRB2 (adrenoceptor beta 2)
- DLK1 (delta like non-canonical Notch ligand 1)
- ADAM12 (ADAM metallopeptidase domain 12)
- SLC7A5 (solute carrier family 7 member 5)
- IGFBP3 (insulin like growth factor binding protein 3)
- IGFBP5 (insulin like growth factor binding protein 5)
- DLC1 (DLC1 Rho GTPase activating protein)
- GREM1 (gremlin 1, DAN family BMP antagonist)
- FOSB (FosB proto-oncogene, AP-1 transcription factor subunit)
- LUM (lumican)
- OAT (ornithine aminotransferase)
- PDGFA (platelet derived growth factor subunit A)
- THBS1 (thrombospondin 1)
- PER2 (period circadian regulator 2)
- OLFML3 (olfactomedin like 3)
- SLC25A32 (solute carrier family 25 member 32)
- PMEPA1 (prostate transmembrane protein, androgen induced 1)
- LMCD1 (LIM and cysteine rich domains 1)
- FN1 (fibronectin 1)
- NLRP2 (NLR family pyrin domain containing 2)
- CXCL12 (C-X-C motif chemokine ligand 12)
- MN1 (MN1 proto-oncogene, transcriptional regulator)
- PLOD2 (procollagen-lysine,2-oxoglutarate 5-dioxygenase 2)
- TIMP3 (TIMP metallopeptidase inhibitor 3)
- SMAD7 (SMAD family member 7)
- PYCR1 (pyrroline-5-carboxylate reductase 1)
- NEDD9 (neural precursor cell expressed, developmentally down-regulated 9)
- RHOB (ras homolog family member B)
- COMP (cartilage oligomeric matrix protein)
- UAP1 (UDP-N-acetylglucosamine pyrophosphorylase 1)
- CFLAR (CASP8 and FADD like apoptosis regulator)
- TARS1 (threonyl-tRNA synthetase 1)
- GLIPR1 (GLI pathogenesis related 1)
- GALNT10 (polypeptide N-acetylgalactosaminyltransferase 10)
